Gene list: CPC020 A375 6H-ganciclovir-10.0
Species: Homo sapiens
Database: Enrichr library LINCS L1000 Chem Pert
Set type: genes differentially expressed after treatment with a drug or compound
Resource: https://clue.io/

Up-regulated or higher (13):
- HAVCR1 (hepatitis A virus cellular receptor 1)
- WASHC3 (WASH complex subunit 3)
- ITGA2B (integrin subunit alpha 2b)
- CYCS (cytochrome c, somatic)
- DTX2 (deltex E3 ubiquitin ligase 2)
- CCDC86 (coiled-coil domain containing 86)
- DECR2 (2,4-dienoyl-CoA reductase 2)
- PRKCI (protein kinase C iota)
- HMOX1 (heme oxygenase 1)
- HTR5A (5-hydroxytryptamine receptor 5A)
- ITPR1 (inositol 1,4,5-trisphosphate receptor type 1)
- DTNA (dystrobrevin alpha)
- NR4A3 (nuclear receptor subfamily 4 group A member 3)

Down-regulated or lower (14):
- ACSBG1 (acyl-CoA synthetase bubblegum family member 1)
- ASAP3 (ArfGAP with SH3 domain, ankyrin repeat and PH domain 3)
- ASMT (acetylserotonin O-methyltransferase)
- BABAM2 (BRISC and BRCA1 A complex member 2)
- BLOC1S1 (biogenesis of lysosomal organelles complex 1 subunit 1)
- CD69 (CD69 molecule)
- CYLD (CYLD lysine 63 deubiquitinase)
- FPGS (folylpolyglutamate synthase)
- GCAT (glycine C-acetyltransferase)
- GOLGB1 (golgin B1)
- HADHB (hydroxyacyl-CoA dehydrogenase trifunctional multienzyme complex subunit beta)
- HESX1 (HESX homeobox 1)
- MYDGF (myeloid derived growth factor)
- REX1BD (required for excision 1-B domain containing)
